Organism: Rattus norvegicus
Source: Enrichr library DrugMatrix
Set type: genes differentially expressed in rat or human cells and tissues after a compound
Resource: https://ntp.niehs.nih.gov/drugmatrix/

Up-regulated or higher (303):
Mdh2, Pck1, Shmt2, Popdc2, Eef1b2, Ppp1r3c, Pfdn5, Pxmp2, Eif5, Ubl3, Mrpl16, Kank1, Vegfa, Diaph1, Rps19, Ccdc47, RGD1561181, Rbbp6, Sub1, Cdh1, Mtch2, Rpl12, LOC100125365, Irf9, Acaa2,
Trappc13, Cnppd1, Pdcd2, Irf7, Psmb3, Rps11, Mcm3ap, Sar1b, Eif4a1, Hmgb1, Acadvl, Txndc12, Cdc50a, Phb2, Washc3, Rpsa, Sult1a1, Ece1, Khk, Slc34a2, Cmpk1, Lage3, Os9, Map2k5, Psmb4,
Nlgn2, Rab11a, Abcb6, Dram2, Anapc2, Selenof, Serpina10, Cyp51, Cyp7a1, Bex3, Slc40a1, Hmgn1, Pkdcc, UGT1A6, Lcat, Arl1, Tm4sf4, Ssr3, Acadm, Avpr1a, Anxa1, Tbca, Uso1, Btf3l4, Akr1c14,
Ptcd3, Gemin6, Nrep, Crem, Eif2s1, Ttc1, Ugdh, Smagp, Stac3, Psma6, Tmed7, Spc24, Luc7l2, Enpep, Gsta3, Nat9, Cmbl, Mal2, Adhfe1, Pnrc1, Dnajc15, Nsmaf, Serping1, Asgr2, Wdr11,
Rpl39, Clpx, Spcs3, Gdi2, Eif2s2, Marchf6, Selenop, Adi1, Banf1, Srsf11, Tubb4b, Atosa, Pld2, C4bpa, Sec11a, Btf3, Psma2, Hmga2, Mgst1, Skic8, Psma4, Txn1, Actl6a, Fbxw5, Calm2,
Rpp14, Mrpl50, Acox2, Sdf2l1, Sptbn1, Rab38, Gbe1, Hnrnpm, Sert1, Mrpl32, Abcb11, Lmbrd1, Cops4, Gnpnat1, Rarres2, Kifc1, Tbce, Adra2b, Vtn, As3mt, Aldh3a2, Isca2, Clk4, Ltn1, Rbm8a,
Pmvk, Tmem14c, Ube2l6, Insig2, Top1, Adora1, Atp5f1c, Rps3a, Dnmt1, Bola1, Usp18, Kat2b, Rdh11, Myh9, Uqcc2, Med17, C10h5orf15, Rps17, Cstb, Nfe2l2, Srsf5, Rbp1, St3gal6, Sf3b2, Hsd17b10,
Tm9sf2, Sult1c2a, Ak2, Adra1b, Ldhal1, Yipf1, Bcap31, Canx, Psma5, Tmem256, Acsl4, LOC120101643, Golga4, RT1-Da, Oas1k, Lsm14a, Psmb7, C18h18orf32, Mpst, Timm10, RGD1309362, Tagln2, S100a4, Tfrc, Emc2,
Bkgd, Tmed2, Pts, Rps6, Immt, Nqo1, Cox7b, Erlin1, Tgoln2, Pdcd6ip, Dnaja2, Zfand6, Bet1, Rps10, HIAT1, Fasn, Uox, Mccc1, Fahd2a, Mrps23, Cept1, Cul3, Gdpd1, Mrpl28, Rbm39,
Ftcd, Prodh2, Akr1d1, Mrps33, Ppa1, Acly, Babam2, Polg2, Slc19a2, Arcn1, Cyp2a2, Auh, Slc2a9, Uba2, Arf4, Sephs2, Fkbp11, Dnase1l3, Cdk1, Zfp36l1, Tmt1a, Slc22a18, Stmn1, Nmnat1, Sdhb,
Rcl1, Ltbp4, Copb2, Dohh, Nfib, Nit2, Rpl32, Hspe1, Cxcl1, Apoc1, Sec23b, Apcs, Dpyd, Klc4, Atp5mc3, Prdx4, Tnfrsf9, Kdelr2, Fth1, Prmt2ip, Pfdn1, Srcin1, Gcgr, Pla2g4a, Mxd4,
Cxcl9, Glod5, Naxe, Jade1, Hp, Nedd8, Rps20, Akap6, Atp5pb, Naxd, Trpm7, Ankrd13c, Sec22b, Uqcrc2, Ppcs, Omd, Ddx1, Arf5, Swi5, Fam111a, Atp5f1a, Tln2, Ndufa5, Vps51, Mgmt,
Mtx2, CES5, Fndc3a

Down-regulated or lower (297):
A2m, Abcc2, Abhd14b, Acaa1b, Acox1, Acp5, Acss2, Adh1c, Adipor2, Adora3, Adprs, Adtrp, Agt, Ak3, Akr1c3, Akr7a3, Alb, Amacr, Amfr, Ammecr1l, Anapc11, Anapc5, Ang, Ap2m1, Apoa1,
Apoa2, Apoa5, Apoe, Arl2, Asgr1, Atp5f1d, Atp5mc1, Atp5mc2, Atp5po, Atp6ap2, Azgp1, Baat, Bckdhb, C13h1orf115, C1qb, C1qc, C4bpb, C9, Cavin3, Ccs, Cd14, Cdc42, Cdo1, Ces1c, Cfi,
Chst10, Churc1, Ciao2a, Cideb, Cisd3, Clcn1, Clic2, Clu, Col18a1, Comt, Cops9, Copz1, Copz2, Cox5a, Cp, Cpb2, Cpn1, Cpt2, Cr1l, Creg1, Crot, Csad, Csde1, Cth, Ctsc,
Cuta, Cxcl12, Cyb5a, Cycs, Cyp1a2, Cyp2c11, Cyp2c22, Cyp2c6, Cyp2e1, Cyp3a18, Cyp3a23-3a1, Cyp4f6, Dcxr, Ddc, Degs1, Depp1, Dhrs1, Dhtkd1, Dio1, Dpp4, Dpys, Dus1l, Dusp3, Dynll1, Dynlt3,
Ebp, Echs1, Egfr, Emc3, Enpp2, Ephx1, Erap1, Etfb, Fabp7, Fads1, Fah, Fbp1, Fcgrt, Fcna, Fgb, Fmo1, Fmo3, Furin, G0s2, G6pc1, Gabarap, Gamt, Gc, Gjb1, Glul,
Glyatl2, Gmppa, Gnb1, Gne, Gnmt, Gsta2, Gstm1, Gstt3, Guk1, Gys2, Haao, Hacl1, Hadh, Hal, Hao2, Herpud1, Hhex, Hibadh, Hnrnpk, Hpn, Hrg, Hsbp1, Hsd17b2, HSD3B, Hspa5,
Hspa8, Hspbp1, Ibsp, Icam1, Idi1, Il1rap, Inmt, Itih3, Itih4, Kcna2, Klf9, Kynu, Lamp1, Lamtor4, Ldha, Lgals8, Lman1, Lrpprc, Lypla2, Macrod1, Mag, Masp2, Micos10, Mif, Mogs,
Mrfap1, Mrpl27, Mrpl30, Mrpl53, Mrps16, Mrps35, Mrps5, Msmo1, Mtarc1, Mtarc2, Mvk, Myd88, Ndufa3, Ndufaf8, Ndufb10, Ndufb7, Ndufs7, Nit1, Nme3, Nptxr, Orm1, Osgin1, Otc, P4hb, Pabir1,
Pah, Pccb, Pdia3, Pdia5, Pecr, Pemt, Pgam1, Pgrmc1, Pigr, Pitpnb, Plbd2, Plg, Plpp3, Pmpca, Pon1, Ppdpf, Ppp2r1b, Prdx1, Prelid1, Prph, Psmc1, Psmc5, Psmg1, Pttg1ip, Puf60,
Pxmp4, Rab29, Rdh7, Retsat, RGD1564906, RGD1565157, Rida, Rin2, Rnase4, Rnf130, Rnls, Rpl10, Rpl6, Rps8, Rrbp1, Sdc2, Sec11c, Secisbp2l, Selenbp1, Serp1, Serpina3c, Serpina3m, Serpina3n, Serpind1, Slc10a1,
Slc22a1, Slc25a3, Slc25a30, Slc27a2, Slc37a4, Slc38a3, Slc38a4, Slc6a13, Slc8a2, Snw1, Snx3, Sod1, Sparc, Spp2, Sqor, Stard10, Suclg1, SULT1C1, Sult1e1, Sult2a1, Tacr1, Taldo1, Tcp1, Tent2, Timm13,
Tmbim6, Tmem150a, Tmem176a, Tmem205, Tmem223, Tmem97, Tpt1, Trak1, Tram1, Trappc5, Tst, Ttn, Ubqln1, Ugp2, Upb1, Urah, Usp3, Vdac3, Vkorc1, Wbp1l, Wdr83os, Zfp410

Gene set: Stavudine-58 mg/kg in Water-Rat-Liver-1d
